Organism: Homo sapiens
Source: Harmonizome dataset Tahoe Therapeutics Tahoe 100M Perturbation Atlas
Set type: drug perturbation
Association: gene-drug perturbation associations by differential expression of gene following drug perturbation
Measurement: gene expression by RNA-seq

Increased expression (100):
VIM HSP90AB1 HSP90B1 CRIM1 HSPA5 PPP1R15A HNRNPA1 PABPC1 HNRNPA2B1 CANX HSP90AA1 APP HNRNPU CALR NPM1 PTMA RPS4Y1 TPM3 DYNC1H1 AKAP12 KDM3A RPL4 MYH9 FLNA MYOF
SF3B2 YME1L1 SPTBN1 EEF2 BASP1 SLC2A3 RBM8A HNRNPC MACF1 HSPA8 MCL1 UBASH3B PPP3CA UBR5 CAVIN1 PAWR HYOU1 DNAJC5 LDHA HNRNPR EIF4A1 TRIO ARIH1 ERO1A NAMPT
EEF1G BNIP3L YWHAZ RPL13A RPS3 WAC ERRFI1 IQGAP1 YWHAE XRCC5 SAMD4A NAP1L1 ANXA1 TPM4 THBS1 COPA LAMB1 FOSB JAK1 FAM107B EIF4G1 FLNB CYTH1 FMNL2 CSNK1A1
HDGF CASC3 VCL TPD52 FOS HDAC9 EIF3A RPL7 RSL1D1 PLS3 SFTPA2 JUN NOLC1 SVIL FAM168A RPL3 DGKD PDIA6 RRP12 FGB FNDC3B NQO1 PLOD2 YBX1 PSMD2

Decreased expression (100):
- MT2A (metallothionein 2A)
- GAPDH (glyceraldehyde-3-phosphate dehydrogenase)
- TMSB10 (thymosin beta 10)
- TM4SF1 (transmembrane 4 L six family member 1)
- IGF2 (insulin like growth factor 2)
- RPS21 (ribosomal protein S21)
- ACTG1 (actin gamma 1)
- FTL (ferritin light chain)
- RPLP1 (ribosomal protein lateral stalk subunit P1)
- PDE4D (phosphodiesterase 4D)
- GRAMD1B (GRAM domain containing 1B)
- POTEF (POTE ankyrin domain family member F)
- PFN1 (profilin 1)
- RPL35A (ribosomal protein L35a)
- RPS15 (ribosomal protein S15)
- RPS19 (ribosomal protein S19)
- STC1 (stanniocalcin 1)
- TXNRD1 (thioredoxin reductase 1)
- RPS29 (ribosomal protein S29)
- RPL36 (ribosomal protein L36)
- LGALS1 (galectin 1)
- RPL31 (ribosomal protein L31)
- HLA-B (major histocompatibility complex, class I, B)
- RPL9 (ribosomal protein L9)
- MAP1LC3B (microtubule associated protein 1 light chain 3 beta)
- RPS5 (ribosomal protein S5)
- ATP5F1E (ATP synthase F1 subunit epsilon)
- NRG1 (neuregulin 1)
- PHLDA1 (pleckstrin homology like domain family A member 1)
- RPS23 (ribosomal protein S23)
- RPS8 (ribosomal protein S8)
- COX4I1 (cytochrome c oxidase subunit 4I1)
- RPS16 (ribosomal protein S16)
- S100A10 (S100 calcium binding protein A10)
- RPL34 (ribosomal protein L34)
- RPL32 (ribosomal protein L32)
- CXCL8 (C-X-C motif chemokine ligand 8)
- IER3 (immediate early response 3)
- ROBO2 (roundabout guidance receptor 2)
- RPL28 (ribosomal protein L28)
- RPS27 (ribosomal protein S27)
- RPS6 (ribosomal protein S6)
- ANKRD12 (ankyrin repeat domain 12)
- EGR1 (early growth response 1)
- NNMT (nicotinamide N-methyltransferase)
- RPL30 (ribosomal protein L30)
- RPL8 (ribosomal protein L8)
- MIS18BP1 (MIS18 binding protein 1)
- S100A6 (S100 calcium binding protein A6)
- RPL12 (ribosomal protein L12)
- BIRC3 (baculoviral IAP repeat containing 3)
- S100A11 (S100 calcium binding protein A11)
- GBE1 (1,4-alpha-glucan branching enzyme 1)
- RPS13 (ribosomal protein S13)
- TIMP1 (TIMP metallopeptidase inhibitor 1)
- RICTOR (RPTOR independent companion of MTOR complex 2)
- UBA52 (ubiquitin A-52 residue ribosomal protein fusion product 1)
- AREG (amphiregulin)
- CENPE (centromere protein E)
- CDK2AP2 (cyclin dependent kinase 2 associated protein 2)
- PRDX1 (peroxiredoxin 1)
- ITGA2 (integrin subunit alpha 2)
- RPLP2 (ribosomal protein lateral stalk subunit P2)
- PITPNC1 (phosphatidylinositol transfer protein cytoplasmic 1)
- UQCRB (ubiquinol-cytochrome c reductase binding protein)
- RPS27A (ribosomal protein S27a)
- COXFA4L3 (cytochrome c oxidase associated subunit FA4L3)
- RTN4 (reticulon 4)
- SEMA3C (semaphorin 3C)
- SLC38A1 (solute carrier family 38 member 1)
- RPS20 (ribosomal protein S20)
- RPLP0 (ribosomal protein lateral stalk subunit P0)
- ASTN2 (astrotactin 2)
- CITED2 (Cbp/p300 interacting transactivator with ED-rich tail 2)
- CENPF (centromere protein F)
- TUBB4B (tubulin beta 4B class IVb)
- HMGB1 (high mobility group box 1)
- EIF1 (eukaryotic translation initiation factor 1)
- OSMR (oncostatin M receptor)
- RPS17 (ribosomal protein S17)
- CHCHD2 (coiled-coil-helix-coiled-coil-helix domain containing 2)
- POMP (proteasome maturation protein)
- MAP4K3 (mitogen-activated protein kinase kinase kinase kinase 3)
- RPL35 (ribosomal protein L35)
- G2E3 (G2/M-phase specific E3 ubiquitin protein ligase)
- TRMT112 (tRNA methyltransferase activator subunit 11-2)
- MAP1B (microtubule associated protein 1B)
- SLC38A2 (solute carrier family 38 member 2)
- FTH1 (ferritin heavy chain 1)
- NAV3 (neuron navigator 3)
- PRKD1 (protein kinase D1)
- B2M (beta-2-microglobulin)
- RPS10 (ribosomal protein S10)
- LRP10 (LDL receptor related protein 10)
- NF1 (neurofibromin 1)
- RPL27 (ribosomal protein L27)
- NDUFB3 (NADH:ubiquinone oxidoreductase subunit B3)
- TNFAIP8 (TNF alpha induced protein 8)
- S100A9 (S100 calcium binding protein A9)
- NBEAL1 (neurobeachin like 1)

Gene list: Crizotinib (hydrochloride)_NCI-H2030
Crizotinib (hydrochloride) perturbation in NCI-H2030 cell line (Tahoe Therapeutics)
